Organism: Homo sapiens
Source: Harmonizome dataset NIBR DRUG-seq U2OS MoA Box Gene Expression Profiles
Set type: drug perturbation
Association: gene-drug perturbation associations by differential expression of gene following drug perturbation
Measurement: gene expression by RNA-seq

Increased expression (80):
ARHGEF39, MCM4, RPLP2, RPL35, FAU, NDUFB11, COX5B, UQCRQ, LGALS1, NDUFA11, COX7C, C19orf33, PHPT1, RNF181, COX4I1, RPS5, UBL5, C12orf57, RPS13, S100A9, POLR2L, UBA52, BUD31, NDUFB6, RPS9,
NDUFC2, CHCHD2, MYL12B, GGT1, UQCR10, RPL10A, PPDPF, IFITM3, ROMO1, MRPL51, RPLP1, RPS10, UBC, RPS16, RPL15, UBB, S100A6, PFDN5, PSMB6, NDUFA13, RPL34, PSMB3, UQCC2, ANXA2, SKP1,
RPL28, RBX1, NDUFS7, RPS17, RPS19, TMEM258, ATP5PO, GSTO1, PSMA3, SNRPD2, WDR54, RPS15A, NDUFB9, RPS14, ATP5F1A, NUDT21, NDUFS5, CHURC1-FNTB, NAA38, NACA2, RPS27A, RPL12, SELENOM, NDUFC2-KCTD14, SSR4,
TUBA1A, PTTG1, S100A2, TRAPPC2L, EGR4

Decreased expression (17):
SUOX, SAFB, ACTN1, LAPTM4A, NFYC, PUS1, EEF1A2, NFKBIA, MCM3, TRIM35, TARDBP, VPS72, SPOUT1, ZNF580, PKM, TAC4, RNF138

Gene set: AF-11-IL39_0.01uM
Dose=0.01uM, (S)-2-Methyl-1-((4-methyl-5-isoquinoline)sulfonyl)-homopiperazine, PKC Kinase nhibitor;ROCK gene inhibitor targeting PRKACA, ROCK1, ROCK2 (Novartis, 448043)
Link: https://pubchem.ncbi.nlm.nih.gov/compound/448043
